# Egfr Mek Signature Datasets GSE59765 2

Organism: Homo sapiens
Source: Enrichr library RNAseq Automatic GEO Signatures Human
Set type: genes differentially expressed between conditions of a GEO RNA-seq study

Up-regulated or higher (250):
NSD2, ITGB1, CCNB2, MELK, LDLR, E2F1, MT1X, CTDSPL2, NCOA7, CDCA2, NDC80, TICRR, GJB2, HMGB2, IFITM1, TPX2, DTL, IFI6, BST2, GPD2, TNFRSF21, RRM1, ZNF367, CCN2, MCMBP,
RB1CC1, E2F2, LMNB1, SERTAD4, DAAM1, SH3BP4, GINS4, STAT1, RP11-1035H13.3, APOL3, CENPI, AURKB, RFC2, CDC6, DEK, SYT7, DDX60, TRAM2, LRRC8C, MFHAS1, RFC4, ESCO2, DLL1, MYBL2, HBEGF,
WDHD1, NUP107, FANCA, LRRCC1, OAS2, BORA, NCAPG, CLSPN, TAF4B, KIF11, ARL6IP1, C1S, MCM3, MCM2, PBK, DSN1, RBPJ, TRABD2A, OAS3, CHAF1A, SMC2, ISG15, WNT4, CEP78, FNIP2,
MCM7, MTBP, NCAPG2, ASF1B, ETS1, STMN1, ZWINT, FEN1, NEMP1, OLR1, STIL, RAD51AP1, SPARC, DDIAS, CEP55, KREMEN1, CDC25C, SAMHD1, MSH6, FAM111B, AREG, EGR3, CDCA7L, GINS2, PLA2G2A,
KLF6, FBXO5, BIRC5, PAQR5, MIS18BP1, RACGAP1, RNMT, KIF15, HJURP, KLF9, IL27RA, IL6R, TBC1D31, TENM2, NDC1, DLGAP5, DHFR, TNC, SLC43A3, POLA2, POGLUT3, ZWILCH, DHCR24, MT2A, ECT2,
PLK4, RECQL, ARHGAP11A, INSIG1, XRCC2, KIF2C, ZNF608, C1R, KIFC1, NUSAP1, CCNB1, NCAPD2, TRIP13, CENPU, CENPN, RNASEH2A, CDCA7, OGFRL1, NT5E, CDC7, ADGRG6, DIAPH3, MCM6, KIF22, FANCI,
USP1, MAD2L1, DUSP6, NREP, SPDL1, CDCA5, TUBA1B, PHLDB2, NUF2, TTK, CKAP2L, SDC4, BLM, EMP2, E2F8, KIF4A, MCM5, BRIP1, TNFSF10, IFI27, KIF14, MT1E, SP100, DNMT1, SCARA3,
RRM2, HELLS, MSH2, SGO2, NCAPH, TIMELESS, PHEX, KIF20A, PEG10, FOXM1, HMMR, CLDN1, USP28, EGR1, RFC3, PRC1, RBL1, SLC39A14, HMGCR, PARPBP, RP11-673C5.1, EXO1, NCAPD3, TMPO, PRPS2,
MMS22L, MCM10, TMEM97, LBR, CDC45, MCM4, ANLN, IL1R1, SMC4, DBF4, DCLRE1B, BMAL2, FIRRM, NUP205, TPM4, WDR76, CIP2A, BUB1, DNAJB5, NEIL3, UBE2T, LPCAT1, IL1A, SKA3, DSCC1,
CKS1B, FIGNL1, ATAD2, FANCD2, RAD21, CTNNAL1, S100A9, NASP, CCN1, BUB1B, BRCA1, CENPA, CKAP4, KIF23, TCF19, P3H2, IL7R, MCM8, UNG, HMGB1, CCNA2, INHBA, PCDH19, UHRF1, POLE2

Down-regulated or lower (250):
MAGED1, ESRRA, SLC44A5, CDH1, TJP3, HK1, SLC4A11, ABCG1, UNC13D, RGS2, ZNF561, DLX3, CAPN1, KANK2, PNPO, DLX1, NECTIN4, DIO2, MSX2, SP6, ELF3, CLDN7, LIMK2, ZSCAN31, SLC27A3,
CRYAB, KRT6A, MAOA, TENT5A, BMF, PAK6, DNER, SLC44A2, TMEM63C, FBLN1, SYTL1, BTG2, PIP4K2C, EPS8L2, KDM4A, PIK3R3, TINCR, NUPR1, TENT5B, COBLL1, SERPINB2, RTL8C, SESN1, NADSYN1, PGF,
KRT14, PLPPR2, SOX12, LAMB2, ARRDC3, TUBA4A, SPON2, PGM1, ARHGAP27, TMEM168, HSPB1, ATOH8, EDN2, RGS16, KRT16, FSTL3, ACTN4, PRKCZ, PLD2, ZNF185, FBXO2, SPEG, SEMA3F, ARHGEF37, MMP14,
MPI, GASK1B, MFGE8, MEAK7, SESN2, TRPM4, CTTN, ABCB6, LLGL2, ANKRD2, EZR, UBA1, THBD, SUGCT, LMTK3, HES2, PSPH, STXBP2, NCS1, CTSD, GPRC5A, TOB1, SEC23B, KRT7, EPHA4,
KPNA1, COL1A2, RHOBTB3, MAGED2, PDXK, PI4K2A, MVP, DKK1, H2BC12L, CALML3, PAQR7, ALPP, PLEKHN1, CRYBG2, CA2, SPRR1B, LIMK1, SPSB1, NEBL, RAET1G, SERPINB7, EPHX1, TOM1L2, DUOXA1, NUCB1,
GDF15, DLX2, CES2, EPHB3, FXYD3, TNFRSF10D, FAM47E-STBD1, PTGES, HSPA1A, CBR1, CHP1, ARHGEF3, SERPINA3, GSTP1, CAPS, COL8A1, HSPB8, BCO2, HEXIM1, KRT13, MTFR1L, COL1A1, NOL3, TRIM16, VARS2,
PTOV1, KRT6C, CCND2, INPPL1, KRT87P, KRT81, SEC24C, FOXO1, ANXA11, ID2, CCDC80, TIMP3, FTL, DUOX1, PLD6, SLC46A1, HOXC13, JUN, EXOC7, ABCC2, EME2, PLXNB3, WNT7B, PLK3, MSLN,
SELENBP1, ZMAT3, HSPA1B, CD24, DHRS1, GRHL3, PROM2, EHD2, ATP6AP1, KRT4, CCDC9B, KRT85, ACOX1, SPATA20, PRXL2A, LRATD2, B3GAT3, RNPEP, INPP5D, IGFBP3, SIRT7, ABCA1, CA8, FOXQ1, ACO2,
CDKN1A, ID3, CLU, GBA2, NCDN, MMP7, KRT15, SERPINB13, IGFBP6, ALDH3B1, PLK2, MR1, MOV10, SAMD11, DSC2, WBP1, PCBP4, RP11-295K3.1, NIPSNAP1, NISCH, PINK1, UNC13B, LRATD1, TACSTD2, CHST15,
MRAS, PLA2G4F, CCDC88B, DDIT4, FOLR1, AKR1B10, SLC1A3, SLC43A2, BLVRB, TSPYL1, EPGN, SLC67A1, SSH3, GYS1, TP53I3, ANK1, ATP6V1A, MAF, OPLAH, RASA4, CYP4F3, EPB41L1, COPG1, TNFSF9, MME

Study: GSE59765
